Organism: Rattus norvegicus
Source: Enrichr library TG GATES 2020
Set type: genes differentially expressed in rat or human cells and tissues after a compound
Resource: https://toxico.nibiohn.go.jp/english/

Genes (210):
Rab40b, G6pc2, Nim1k, Fnip2, Klf13, Mylk, Fubp3, Cldn10, Eif2ak3, Mgll, Zc3h8, Tesk2, Synpo, Rxrg, Golim4, Acad11, Thoc5, Il4r, Bfar, Il6st, Stbd1, Rgs4, Txnip, Crot, Klf6,
Rhob, Crat, Slc25a42, Senp2, Hexim2, Map3k3, Mef2c, Pdxp, Slx1b, Gtf3c3, Abhd6, Mex3b, TMEM170, Acot3, AMD2, Mycl, LOC102546784, Cpt1b, Col1a2, Adipor2, C13h1orf53, Pdp2, H6pd, Il6r, Tbl1xr1,
Topbp1, Cpa3, Hdc, Eif2ak1, Abhd15, Acot4, Pex11a, Tmem120a, Glyatl2, Ppp2r2d, Paqr7, C5l1, Col1a1, Ier3, Ltbp1, Rere, G0s2, Gpd2, Nhlrc2, Id2, Snrnp48, Map7d1, Pank1, Ngb, Hadha,
Cited2, Sorl1, Tcf7l1, Tent5c, Hmgcr, Serf1, Nr3c1, Cdkal1, Aldh1a1, Gde1, Popdc2, Klf11, Zfp61, Stard4, Plin2, Cep70, Crebrf, Acot2, Pmepa1, Slc34a2, Mx2, Gpcpd1, Sgk1, Tet3, Cyp4a3,
Pdk4, Dipk2a, Mab21l3, Lpin1, Lrrfip1, Lactb2, Cimap1b, Tp53i13, ALDR5, Rab30, Fgfr3, Plekhb1, Or7a37, Nfe2, Ccnd1, Ncdn, Bcl2l11, Pla2g12a, Ppm1k, Mbnl2, Slc4a4, Colq, Golph3l, Mdfic, Ppcs,
Mlycd, Gtse1, Slc2a1, Cyp4a1, Pgrmc2, Cbx1, Inpp1, Itsn2, Rhof, Hycc2, Mon2, Narf, Sorbs1, Acsl3, Gale, Slc16a1, Pik3r1, Clpx, Epn2, Chka, Plin5, Stk24, Nceh1, Cfap20, Glcci1,
Eri2, Vnn1, Eci1, LOC102551966, Sbno2, Slbp, Impa2, Zyg11b, Ivns1abp, Nek1, Cxhxorf38, Aig1, Acot7, Pdpk1, Myo6, Lpcat3, Akap8l, Rt1-ec2, Gadd45a, Hnrnpu, Elovl6, Eef2k, Rell1, Zfp874b, Angptl4,
Eci2, Pcsk9, Acot1, Apol11a, Pdgfrb, Epha2, Ech1, Spring1, Myo5b, Ehhadh, Sfrp2, Idi1, Hsdl2, Cacna2d3, Fitm2, Bbs2, Prrg4, Chrm5, Sesn1, Id4, Vcl, Xbp1, Plekhf1, Eml1, Riox1,
Slc22a5, Rtn4rl1, Arhgef26, C2h4orf46, Gbgt1, Dact2, Dapk1, RT1-Ba, Cep95, Cpt2

Gene list: 3hr WY-14643
